4EGI-1_C-33 A
Homo sapiens, Harmonizome dataset Tahoe Therapeutics Tahoe 100M Perturbation Atlas

4EGI-1 perturbation in C-33 A cell line (Tahoe Therapeutics)

Set type: drug perturbation
Association: gene-drug perturbation associations by differential expression of gene following drug perturbation
Measurement: gene expression by RNA-seq

Increased expression (100):
NEBL IMMP2L TENM3 ZNF608 SLIT2 EEF2 CTNNA2 COL5A2 VCL SMYD3 ARHGAP32 JMJD1C ERBB4 TTC28 AUTS2 HSPA8 DST VMP1 RERE WLS ATP11A SFPQ DENND1A USP9X BNC2
ZBTB20 SYNE2 EIF4G3 PABPC1 HNRNPU TBC1D5 APBB2 ASAP1 PRKDC AGAP1 ADGRG6 MLLT10 CENPF EEF1A1 ARID1B NF1 HSP90AB1 VPS13B SIK3 TRIO PPP6R3 OSBPL10 USP34 DOCK3 SKIL
NFAT5 ANKRD17 BCAS3 KMT2C EXOC4 AEBP2 PCM1 ANKS1B NBEA PCBP2 PTPRG KIAA1328 NR4A3 ZNF638 HUWE1 RPL3 ARB2A UBR4 ZNF407 EIF4B LGALS12 NR6A1 WWOX PMEPA1 ENO1
ENAH CUX1 SCMH1 TANC2 EXOC6B NALF1 GBE1 RNASE12 ZNF609 SPIDR EPC2 RCOR1 NFIB ERC1 TTC17 ASPM ST3GAL3 FAF1 GSE1 TRIP12 TBL1X TNRC18 TAOK1 FBXL7 DSCAM

Decreased expression (100):
SCD, SEMA3D, PTMA, TMSB10, HSPA5, RPS8, TAF1D, SLF1, SOX4, NR2F1, ZFP36L1, RAP1B, RPS6, WDR45B, SOX2, GAPDH, HSPD1, RPS19, RPLP1, RPS24, RPS29, RPL23, IFI6, VDAC1, RPL19,
PDE4D, RPL26, RPL12, RBM25, NAP1L1, RPL36, RPS5, RPL34, RPLP2, KDM3A, GRID2, YWHAB, LOC112694756, HMGB1, HSP90AA1, RPL32, RPS23, RPL35A, RPS12, NOP58, RPS11, RPL11, FTL, RPL37A, RPL36A,
RBPJ, YBX1, STAT1, RPL31, RPS16, EIF5B, SPRY1, PNISR, LUC7L3, DNAJC1, TUBB, RPS27A, FAM162A, RPS14, RBM39, ATP5F1B, GARS1, NAMPT, KHDRBS1, PSMA7, ALDH7A1, RPS21, EIF1, GADD45A, SERBP1,
GNL3, RAB2A, RHEB, RAD51B, RPS25, EIF2S2, RPL35, SLC7A1, TPT1, TPD52, GOLGA4, PRPF40A, RACK1, EGR1, SLC25A36, TMEM41B, FOXO3, EFNA5, CAVIN1, NUCKS1, RPL38, ARL6IP1, RPL28, RPL8, DDX18
